CPC006 A549 6H-l-690,488-10.0
Homo sapiens, Enrichr library LINCS L1000 Chem Pert

Set type: genes differentially expressed after treatment with a drug or compound
Resource: https://clue.io/

Up-regulated or higher (76):
- NPHP4 (nephrocystin 4)
- LAP3 (leucine aminopeptidase 3)
- NPAS2 (neuronal PAS domain protein 2)
- CLEC7A (C-type lectin domain containing 7A)
- NPBWR2 (neuropeptides B and W receptor 2)
- AP1M2 (adaptor related protein complex 1 subunit mu 2)
- CDC42EP1 (CDC42 effector protein 1)
- ABCC6 (ATP binding cassette subfamily C member 6)
- ARID5B (AT-rich interaction domain 5B)
- SLC25A13 (solute carrier family 25 member 13)
- RAB11FIP2 (RAB11 family interacting protein 2)
- HBB (hemoglobin subunit beta)
- CLN3 (CLN3 lysosomal/endosomal transmembrane protein, battenin)
- PLS1 (plastin 1)
- TNK2 (tyrosine kinase non receptor 2)
- FAM182B (family with sequence similarity 182 member B)
- CLDN18 (claudin 18)
- XK (X-linked Kx blood group antigen, Kell and VPS13A binding protein)
- NUDT9 (nudix hydrolase 9)
- MNAT1 (MNAT1 component of CDK activating kinase)
- BCL6 (BCL6 transcription repressor)
- ADRA2B (adrenoceptor alpha 2B)
- PPARG (peroxisome proliferator activated receptor gamma)
- APOBEC3A (apolipoprotein B mRNA editing enzyme catalytic subunit 3A)
- NOP14-AS1 (NOP14 antisense RNA 1)
- ARHGAP33 (Rho GTPase activating protein 33)
- BTBD2 (BTB domain containing 2)
- SNCA (synuclein alpha)
- ABCC8 (ATP binding cassette subfamily C member 8)
- PKLR (pyruvate kinase L/R)
- BBS4 (Bardet-Biedl syndrome 4)
- CEP350 (centrosomal protein 350)
- BCAP29 (B cell receptor associated protein 29)
- EIF5A (eukaryotic translation initiation factor 5A)
- ELOC (elongin C)
- APOE (apolipoprotein E)
- ABCD3 (ATP binding cassette subfamily D member 3)
- KERA (keratocan)
- TM6SF1 (transmembrane 6 superfamily member 1)
- KCNK15 (potassium two pore domain channel subfamily K member 15)
- REEP4 (receptor accessory protein 4)
- INPP5B (inositol polyphosphate-5-phosphatase B)
- TAF6 (TATA-box binding protein associated factor 6)
- NPEPL1 (aminopeptidase like 1)
- ZNF451 (zinc finger protein 451)
- HDGFL3 (HDGF like 3)
- ADH5 (alcohol dehydrogenase 5 (class III), chi polypeptide)
- CDH3 (cadherin 3)
- RRN3 (RNA polymerase I transcription factor RRN3)
- FBXO9 (F-box protein 9)
- GLP2R (glucagon like peptide 2 receptor)
- ADRA2A (adrenoceptor alpha 2A)
- LIMCH1 (LIM and calponin homology domains 1)
- ADA (adenosine deaminase)
- ASB4 (ankyrin repeat and SOCS box containing 4)
- FRZB (frizzled related protein)
- C5 (complement C5)
- CCDC144A (coiled-coil domain containing 144A)
- FBXL6 (F-box and leucine rich repeat protein 6)
- COPZ2 (coat protein complex I subunit zeta 2)
- CYP1A2 (cytochrome P450 family 1 subfamily A member 2)
- CA4 (carbonic anhydrase 4)
- CYTH1 (cytohesin 1)
- LGI1 (leucine rich glioma inactivated 1)
- GPER1 (G protein-coupled estrogen receptor 1)
- ARFIP1 (ARF interacting protein 1)
- SOX11 (SRY-box transcription factor 11)
- TRIM13 (tripartite motif containing 13)
- SMYD3 (SET and MYND domain containing 3)
- GDI2 (GDP dissociation inhibitor 2)
- CDC14B (cell division cycle 14B)
- CORIN (corin, serine peptidase)
- JUN (Jun proto-oncogene, AP-1 transcription factor subunit)
- SLC5A6 (solute carrier family 5 member 6)
- ASRGL1 (asparaginase and isoaspartyl peptidase 1)
- EPS15 (epidermal growth factor receptor pathway substrate 15)

Down-regulated or lower (39):
CDKN2D AQP1 LYRM1 PPWD1 CALU AKT1 NR0B2 CLDN7 GYG2 KCNK5 FDFT1 RAC2 TGM2 DOCK6 CDK16 PPP2R5D DDX28 NR0B1 ABCA5 AGER XBP1 CARMIL1 SH3BP5 ATP2A3 FBXO7
NPR2 CASP1 INPP1 NOS3 ABCA6 ANKRD36BP2 XYLB ARHGDIA CACNA1I GOLGA2 GUF1 OGDH CALY TGM1
